Set: Lead(IV) Acetate-200 mg/kg in Saline-Rat-Kidney-0.25d
Species: Rattus norvegicus
Database: Enrichr library DrugMatrix
Set type: genes differentially expressed in rat or human cells and tissues after a compound
Resource: https://ntp.niehs.nih.gov/drugmatrix/

Up-regulated or higher (307):
Aadat, Abcc2, Abcc4, Acaa2, Acsm2, Acyp1, Adora3, Akap4, Akr1b15, Akr7a3, Ankrd13c, Anxa1, Araf, Arf4, Arl8b, Asxl1, Atp5f1a, Atp6v1f, B3GNT1, Bag2, Banf1, Bpnt1, Bzw1, Bzw2, C17h6orf62-ps1,
C1h9orf40, C1qbp, C5h1orf210, Ca2, Capn15, Cdc42, Cdv3l1, Chmp5, Chordc1, Churc1, Ciao2b, Cib1, Clta, Cltc, Cnih4, Cnppd1, Col6a3, Creld2, Cryab, Cryz, Cstb, Ctsl, Cxcl10, Cxcl11, Cxxc5,
Cyb5a, Cyp2e1, Dab2ip, Dapk1, Dars1, Ddit4l, Ddx27, Ddx50, Ddx6, Dlat, Dnaja2, Dnajc9, Dpys, Dusp7, Dync1i2, Dynll2, Eef1e1, Eif4a1, Eif5, Emc3, Enpep, Epcam, Ephx1, Esd, Etf1,
Ethe1, Faap24, Fam111a, Farsb, Fat1, Fbxo9, Fcf1, Fcho2, Fkbp1a, Fth1, G6pd, Gabarap, Gars1, Gbe1, Gda, Gdf15, Ggh, Gk, Glod5, Glul, Glyatl2, Gnpnat1, Gstm1, Gsta3, Gstp1, Gstt3,
Hand1, Hao2, Herpud1, HIAT1, Hibadh, Hmga2, Hmgn1, Hmgn3, Hmox1, Hnrnpk, Hoga1, Hprt1, Hrg, Hspa5, Hspa8, Hspe1, Ibsp, Id3, Il33, Immt, Incenp, Inhbe, Ipo7, Isca2, Jade1,
Katnbl1, Kcna2, Kifap3, Klk1b3, Kmo, Kmt2b, Kti12, Lactb2, Lamtor2, Larp4b, Litaf, LOC100125365, LOC302085, LOC690109, Lrpprc, Lsm5, Ltbp4, Ltv1, Lypla2, Mdfic, Med1, Mef2a, Mgat3, Mgp, Mgst1,
Micos10, Mif, Minpp1, Mmp2, Mob4, Mrpl43, Mrps35, Mrps5, Msl2, Mtmr2, Mtpn, Mtus1, Ndufb5, Nifk, Ninj1, Nlgn2, Nme2, Nob1, Npm1, Nptxr, Nqo1, Nsdhl, Nsun2, Pabir1, Pacc1,
Pcbp1, Pcca, Pdcd2, Pecr, Perp, Pgam1, Pgk1, Pip4p2, Pkib, Plac8, Plpbp, Plpp2, Plrg1, Pmpca, Polr1h, Pon2, Popdc2, Ppa1, Ppfia4, Ppp1cb, Ppp2cb, Ppp4r3a, Prkci, Prps1, Psma1,
Psma6, Psmd2, Ptgds, Ptgr1, Ptpn11, Rab11a, Rab5if, Rad23b, Ran, Rbbp7, Rbis, Rbp1, RGD1563521, RGD1564906, Rheb, Rhoc, Rnasek, Rpl23, Rpl6, Rps11, Rps19, Rps20, Rps8, Rpsa, Sars1,
Sc5d, Scn4a, Sdcbp, Sdf2l1, Sdhd, Sec11a, Secisbp2l, Selenbp1, Selenow, Sert1, Slc35b4, Slc38a2, Slc40a1, Slc48a1, Slc4a4, Smad5, Snrnp27, Snrpb, Snw1, Son, Sorbs1, Sostdc1, Spp1, Srm, Srxn1,
Ssr2, Stard7, Stat3, Tacr1, Tagln, Tagln2, Tarbp2, Tardbp, Tbce, Tceal8, Tcp1, Tfam, Tfrc, Timm10, Tmed2, Tmed7, Tmem183a, Tnc, Tnfrsf12a, Tomm20, Tpm4, Trappc2, Tsc22d1, Tsc22d4, Tubb4b,
Txn1, Ube2f, Ubl3, Ugdh, Ugp2, UGT1A6, Ugt2b7, Uhrf2, Umod, Uqcrh, Usp14, Usp5, Utp3, Vdac2, Vdac3, Vdr, Vegfa, Vps51, Vps72, Wdr12, Wfdc2, Wsb2, Xpo1, Ybx3, Ywhah,
Zc3h15-ps3, Zeb1, Zfand6, Zfp330, Zfp746, Zwint

Down-regulated or lower (293):
Nop53, Rab29, RT1-Da, Atp5po, Clcnka, Tff3, PTHR1, Ctsh, Xylb, Dpp7, Crat, Anapc2, Rpl32, Txnip, Acsl4, Sdhb, Hacl1, Mesd, Mtarc2, Mcrip2, Ccni, Ndufb11, Dio1, Acadvl, Cops9,
Fam20c, Slc25a30, Bri3, Sar1b, Ltap1, Ldhd, Fxyd2, Iah1, Gng13, Bola1, Uqcrc2, Gadd45a, Itm2c, Coa5, Lrpap1, Mob2, Rab17, Isyna1, Mpc1, Hnmt, Ndufb8, Fuom, Slc7a12, Scoc, Bkgd,
Tpcn1, Retsat, Acadl, Setd3, Spp2, Mrpl28, Syncrip, C18h18orf32, Cd74, Acss2, Glb1, Kank1, G6pc1, Cisd1, Acads, Gpx3, Ndufs7, Sdc2, Ctdsp1, Mcee, Srrm2, Prodh2, Gclc, Nudt14, Rdh16,
Mpp1, RGD1565889, Lamp1, Wbp2, Serf2, Slc25a25, Fbp1, Eci3, Nudt16l1, Bnip3l, Naxe, Pck1, Arpc1a, Tgm2, Pgap6, Ndufb7, Tmem176a, Lsm10, Crym, Slc22a18, Fmo3, Sephs1, Igfbp5, Fahd1, Alad,
Ldha, Hif1a, Eps8l2, Kiaa1191, Mpst, Cox7a2l, Snx5, Fbxl5, Cmbl, Fn3k, Oxa1l, Prdx1, Atp6v0e2, Per1, Fmc1, Tmbim6, Selenop, Tbc1d10a, Dpp4, Dek, Pdia3, Cycs, Furin, Hnrnpm, Trak1,
Rps6, Pdk2, HIST1H4B, Tmem126a, H1f0, Rps10, Idh3g, Tmem14c, Acaa1b, Rin2, Gsr, Pbld1, Trappc6a, Samm50, Slc66a2, Slc22a2, Gclm, Trim35, Stmp1, Atp5mc2, Rps15, Adprs, Serping1, Grhpr, Defb1,
Tbca, Prdx2, Zfp36, Amacr, Upb1, Nipsnap1, Cbs, Cpeb4, Abhd14a, Ypel3, Fmo1, Tns1, Sod1, Abhd17c, Arl2bp, Phb2, Aspg, Galnt11, Hexa, Ces1c, Atp5mc1, Gnmt, Lias, Agxt2, Mrpl15,
Vkorc1, Tmem223, Slc35b3, Cox7b, Dram2, RGD1561181, Sparc, Bckdhb, Ap2m1, Cltrn, Rpl10, Oplah, Gamt, Ttc5, Nek7, Kifc1, Anapc5, Nherf1, Tst, Cmtr1, Tmem50a, Depp1, Pah, Xpo7, Tmlhe,
S100a4, Shmt2, Fuca1, Pccb, Adam15, Hddc3, Cox14, Cbx6, Acy1, Slc22a5, Aif1, Rps3a, Sgta, Dnpep, Lmbrd1, Cuta, Rnpep, Slc37a4, Adtrp, Kdelr1, Srsf5, Odc1, Sult1c2a, Slc27a2, Mpnd,
Ndufa3, Rpl12, Ilk, Gatm, Eef2, Cbr4, Slc22a1, Tm9sf2, Psmb3, Mrpl16, Polr2i, Cwc27, Fahd2a, Tmem256, Osgin1, Psph, Ncbp1, Slc3a1, Espn, Dao, Acta2, Flna, Cdo1, Swi5, Zfp354a,
Dhx38, Aspa, Pdzk1ip1, Prph, Ctsd, Lrp2, Krt7, Apoe, Dcxr, Pttg1ip, Hpn, Ldhb, Jun, Use1, Hbs1l, Gprc5c, Slc19a1, Nit1, Haao, Ppp1cc, Comt, Slc29a3, Nrep, Cisd3, Zfp36l1,
Lamtor1, Ipmk, Smpd1, Nedd8, Atp5pb, Akr1a1, Btg2, Anpep, Fbln5, Khk, Thnsl2, Macrod1, Ehd1, Msrb1, Cotl1, Paxx, Bsg, Elovl1
